buspirone
Homo sapiens, DSigDB

Evidence: expression signature from Connectivity Map microarrays

Up in HL60 cells (2):
- CCNE2 (cyclin E2)
- DDX3X (DEAD-box helicase 3 X-linked)

Up in PC3 cells (2):
- LIMD1 (LIM domain containing 1)
- PPP3R1 (protein phosphatase 3 regulatory subunit B, alpha)
